Organism: Mus musculus
Source: Enrichr library Disease Perturbations from GEO
Set type: genes differentially expressed in disease samples or models against controls
Resource: http://www.ncbi.nlm.nih.gov/geo/

Up-regulated or higher (285):
Scamp1, Aco1, Cyp2b10, Slc5a4a, Il10rb, Mep1b, Cda, Dhrs1, Tmt1b, Ifit1, Galm, Tmem41a, Prap1, Ugt2a3, Cdr2, Nlrp6, Cideb, Vwa1, Tm4sf5, Slc6a20a, Fam98c, Lypd8l, Naip6, Rps14, Acaa2,
Slc27a4, Tmem37, Mertk, Anxa13, Edar, Rab8a, Cldn15, Slc13a2, Asah2, Oaz1-ps, Tmbim6, Cyp2c65, Gm12481, Maoa, Mt1, H2-T3, Ifi30, Treh, Nfe2l2, Cyp3a11, Psmb8, Akr1b7, Nherf1, Lamp1, Cdhr5,
Mettl3, Acad11, Fos, Erbb3, Gm6756, Cyb5r3, Cyp4v3, Pdzk1, Bsg, Khk, Akr1a1, Leap2, Reg1, Susd2, Spink1, Slc15a1, Ace, H2-T18, Cox7a1, Ddhd2, Sgk1, Oasl2, Krtcap3, Epb41l3, Aldob,
Gsta3, Uap1l1, Ndrg1, Cyp3a41b, Tle5, Gsta4, Slc2a2, Aoc1, Paqr7, Gtf2b, B2m, Acox1, Slc3a2, Slc27a2, Slc30a2, Arg2, Cdc50b, Dio1, Dap, Glrx, Retsat, Zfp57, Gstm1, Ddc, Ehhadh,
Oas1a, Ckmt1, Slc2a5, Gpx4, Muc17, Taldo1, Gip, Fbln1, Sco2, Gsta1, Pla2g12b, Golt1a, Slc28a2, Acsl5, H2-T13, Hadh, 1700102P08Rik, Ephx2, Oas3, Ptgr1, Cox6b1, Ache, Apol9b, Plekhf1, Cyp3a25,
Pepd, Cyp2d10, Ormdl3, Gstp1, P4hb, Myo15b, Rtp4, Casp6, Tmem98, Defa-rs2, Guca2a, Zfp703, Reg3a, Nhsl3, Psmb10, Ifi27l2b, Cd36, Vasp, Dnase1, Gucy2c, Gstt1, MARC2, Cyp2d26, Gstk1, Lypd8,
Mrpl27, Cbr1, Rnf167, Aldh1a1, Gde1, Pkm, Lix1, Fbp2, Mgst3, Cyp3a13, Xdh, Acaa1a, H2-T11-ps, Aldh1a7, Mgst2, Cst6, Crip1, Ces2a, Tmem45b, H2-Q2, Sec14l2, Akr1c13, Lct, Slc5a4b, Wdtc1,
Fgf15, Fmo5, Apoa4, Idh1, Myl9, Clec2h, Adipor2, Fabp1, Prpsap1, Ada, Acaa1b, Chchd2l2, Retreg1, Mocs2, Hsd17b11, Ugt2b5, Myo7b, Abhd4, Ms4a10, Chgb, Cat, Aqp1, Pbld2, Bst1, Grina,
Ubd, Ckb, Tfg, Oat, Slc25a45, Cyp2j6, Ifit3, Hexb, Lgals4, Sectm1b, Lgals9, Lgals3bp, Ndufb3, Apoc2, Adh1, H2-Ab1, Mttp, Dgat2, Zfp36, Tff3, Anpep, Cd74, Apoc3, Vdac2, Psme2,
Pfn1, Eps8l3, Selenop, Abcg8, Sec31a, Fbp1, Parp14, Xpnpep2, Ush1c, Defa31, Jun, H2-K1, Cldn4, Dgat1, 1600014C10Rik, Ddx60, Tcn2, Parp12, Ugt1a10, Cfl1, Creb3l3, Cubn, Prxl2a, H2-T23, Cgref1,
Mt2, H2ac18, Irf7, Ugdh, Plpp1, Tpm2, Lap3, Tma7, Slc37a4, Pgrmc1, Ndufb7, Plbd1, Pnpo, Fcgbp, Cyp2c55, Ces2c, Ugt2b34, Rdh7, Clrn3, Phyh, Akr1c12, Gnmt, Pnpla2, Iyd, Ftl1,
Sephs2, Sec16b, Abcg5, Gstm3, Ggt1, Guca2b, Vnn1, 2010106E10Rik, Rnf128, Ces2e

Down-regulated or lower (315):
1200015M12Rik, 2210016L21Rik, 3930401B19Rik, Abcg2, Abracl, Actb, Actn4, Actr2, Actr3, Adad1, Agr2, Aldh7a1, Mak, Apoe, Por, Atp6ap2, Bax, BC024137, Bcl2l15, Bgn, Birc5, Bsnd, C1qa, C1qb, C1qbp,
Ca4, Ca9, Calm1, Canx, Capza2, Casp8, Ccdc92, Ccl21a, Cct2, Cct3, Cct4, Cd24a, Cdh1, Cdkn1a, Ceacam1, Cers2, Cfap298, Chchd10, Cilp2, Clps, Clta, Cmas, Coro2a, Cox5a, Cps1,
Csde1, Ctsc, Ctss, Cyth3, D7Ertd59e, Dbi, Dcn, Ddost, Ddx39a, Ddx39b, Ddx3x, Defa-rs10, Defa-rs12, Defa24, Defa29, Defa4, Defa5, Dgka, Dhx15, Dnajb11, Dstn, Dynll1, E230006M18Rik, Ecm1, Eef1b2,
Efhd2, Egln3, Eif1, Eif2s2, Eif3e, Eif3f, Eif3i, Eif5, Elovl1, Erdr1x, Erh, Exosc4, Ezr, Fabp4, Fam3b, Farsa, Fbl, Foxg1, Gale, Gbp4, Gdpd1, Gdpd3, Glis1, Glo1, Cycs,
Gm10221, Gm10269, Gm10335, Gm10923, Gm11847, Gm12191, Gm13430, GM19420, Gm19579, GM20253, Gm2710, Gm3150, Gm5526, Gm5805, Gm8225, Gnai3, Gpd2, Gpr3, Gpx2, Gpx3, Grn, Gsn, Gucy2e, Gsr, H2-Q7,
H2az1, Hba-a2, Hbb-b1, Hdgf, Hmgb1, Hmgcs1, Hmgn1, Hmgn2-ps1, Hnrnpa3, Hnrnpd, Hnrnph1, Hs3st3a1, Hsd17b12, Hsp90aa1, Hsp90ab1, Hsp90b1, Hspa5, Hspd1, Ifitm2, Ifitm3, Ighg, Ighg1, Igkv15-103, Igkv19-93, Igkv4-55,
Igkv6-14, Igkv6-20, Igkv8-30, Il17rc, Il18, Iqgap2, Itln1, Jchain, Kcnn1, Klk7, Krt18, Krt19, Krt8, Krtcap2, Lce1h, Lgals3, Lgals6, LOC100044627, LOC433053, LOC630855, Lsm4, Macroh2a1, Mal2, Malat1, Manf,
Map2, Mapk13, Marcks, Mat2a, Mbnl1, Mgat4b, Mgat4c, Mgst1, Mif, Mmp7, Mpeg1, Mptx1, Mrfap1, Ms4a8a, Psap, Myo1d, Nars1, Ndufc1, Nfkbiz, Nhsl2, Nkx2-9, Nme1, Nme2, Nol12, Nop10,
Nupr1, Nutf2, Odc1, Oxct1, Pabpn1, Parm1, Pccb, Pdia3, Pi4k2b, Pign, Pigr, Plpp3, Pnliprp2, Pof1b, Ppib, Ppp1ca, Ppp1cb, Ppp4c, Prdx1, Prdx4, Prss30, Prss32, Psca, Psma3, Psmb4,
Psme3ip1, Ptma, Pmp22, Rag1, Ran, Rbbp7, Reg3b, Rnasel, Rpl11, Rpl13a, Rpl14, Rpl23a, Rpl27, Rpl35, Rpl36, Rpl36al, Rpl39, Rpn1, Rps11, Rps12, Rps13, Rps15a, Rps18-ps6, Rps2, Rps21,
Rps24, Rps26, Rps27a, Rps27l, Rps27rt, Rps8, Rpsa, S100a10, S100a11, Sat1, Sec11c, Sec61b, Sec61g, Sem1, Serpina3g, Serpinb1a, Serping1, Sesn3, Set, Skp1, Slc10a2, Slc13a1, Slc39a1, Slc44a4, Slc51a,
Slc52a3, Slc5a8, Slc6a13, Snrpb, Snrpd1, Snrpd2, Snrpe, Snx17, Spcs3, Spink4, Sprr2f, Sprr2j-ps, Sprr2k, Sqle, Srp54a, Suox, Tax1bp3, Tmem120b, Tmem147, Tmem176a, Tmem176b, Tmem54, Tmigd1, Tmsb4x, Tnfrsf12a,
Tomm20, Tomm5, Tuba1a, Tuba1b, Tuba4a, Twist2, Txnip, U2af1, Upp1, Utf1, Vcp, Xbp1, Ybx3, Ywhaz, Zmynd10

Gene set: Cancer of the Intestine C0346627 mouse GSE3915 sample 90
Study: GSE3915
